# Facilitates Quantitative Lncap Transcriptomes GSE161070 1

Organism: Homo sapiens
Source: Enrichr library RNAseq Automatic GEO Signatures Human
Set type: genes differentially expressed between conditions of a GEO RNA-seq study

Up-regulated or higher (250):
ABI3 AC002398.9 AC004057.1 AC004754.3 AC007969.5 AC009950.1 AC011330.5 ACADL ACHE ADAM9 ADCK5 ADGRD2 ADH4 AGAP5 ALYREF ANKEF1 ANKHD1 ANKRD23 ARHGAP11B ARHGAP4 ATP6V0B BICDL1 BOLA2B BOLA3 BORCS8-MEF2B
BRCA2 BTBD7P1 BTBD9 C1QTNF3-AMACR C21orf58 CADM1 CBR1 CBS CCDC102B CCDC18 CCDC78 CD47 CDC42BPG CDK10 CDRT15P14 CENPE CENPK CFAP157 CFAP69 CH17-264B6.4 CH17-64J14.4 CHRNA4 CLDND2 CLGN CLN6
CNKSR3 COL6A3 COL7A1 CTD-2207O23.12 CYB5R5 CYP3A5 CYP4F62P DCTPP1 DECR2 DFFB DGCR6L DGKQ DPH2 DPH7 DPP7 DSEL EEF1AKMT2 EIF2S2P4 EPPIN ETFB FDX1 FER1L4 FOXRED1 FTCD GAGE12F
GAGE12G GAMT GATD1 GDPGP1 GINS4 GLYATL1 GOLGA2P5 GOLGA8N GPATCH4 GPM6A GPRC5C GS1-114I9.3 HEMK1 HLA-DQA1 HMGN5 HPGD IFI30 IFI44L IFI6 IGF2R INO80B-WBP1 ITGB1P1 KCNJ2 KIF22 LA16C-306E5.2
LOC102724560 LPAL2 LPAR4 LRAT LRRC24 LRRC7 LSAMP LSM4 LST1 LTBP4 MAGEA2 MAPK12 MCM3 MCM5 MLXIPL MRPL50 MSH5 MST1 MSTO2P MUM1 MXD3 MYCBP2 MYH11 NALF2 NBPF26
NCALD NCR3LG1 NDUFAF8 NDUFC2-KCTD14 NEURL1B NEUROD1 NME1 NPIPA1 NPIPB11 NPIPB3 NPIPB4 NPIPB9 NXF2 OR2A20P OXNAD1 PABPN1 PARD6B PCDH9 PCSK5 PCYT2 PDZD7 PFAS PGAM5 PGGHG PKD1L2
PKLR PLEKHN1 PLOD3 POLR3B PPARGC1B PPIAP22 PPM1J PRAC2 PRH1-PRR4 PRICKLE2 PROM2 PSG2 PTGES3L-AARSD1 PTTG1 PYCR2 QTRT1 RABEP2 RANGAP1 RERE RET RFC3 RIMBP3B RIPK1 RNASE4 RP11-187C18.3
RP11-196G11.1 RP11-20O24.4 RP11-217O12.1 RP11-231C14.4 RP11-244H3.4 RP11-286N22.8 RP11-411B6.6 RP11-454F8.2 RP11-466H18.1 RP11-468E2.2 RP11-500M8.7 RP11-564D11.3 RP11-574K11.31 RP11-603J24.9 RP11-644F5.10 RP11-977G19.10 RP3-461F17.3 RP4-569D19.5 RP5-1021I20.4 RP5-1022E24.6 RPL3P4 RPSAP48 RRP12 RRP36 RSAD2
RTEL1-TNFRSF6B RUMY1 SCRN2 SDC1 SENP3 SEPTIN7P2 SGO1 SH3GLB2 SINHCAFP3 SLC38A12 SLC4A4 SLX1A SMG1P1 SMG1P4 SMN2 SPDYE6 SSBP4 STAG2 STRIP2 SUCLG2P4 SYCE3 TADA2A THEM5 TLCD3B TM2D2
TM4SF1 TMCO6 TMEM140 TMEM205 TMUB1 TNFSF13B TP53TG3B TRGC1 TRO TSPAN7 TUSC1 UBL7 UCN UPK3BL1 USP40 VRK1 WASH6P YJEFN3 ZFYVE27 ZNF302 ZNF692 ZNF700 ZNF765 ZNG1C ZPR1

Down-regulated or lower (250):
RP11-1280N14.3, EEF1A1P5, NAP1L6P, RDH5, AL513523.1, FOXJ2, RPLP0P6, KLHL24, ARRB1, FBXO7, CREBL2, CCN1, ERRFI1, MTND2P28, TRIB1, RAPGEF5, ZNF511-PRAP1, SMG1P3, RP11-529K1.3, GDF15, RAB31, NPIPA5, PRR12, RHOB, MEF2B,
BABAM2, ZNF8-ERVK3-1, FAM168A, MSL3B, COX6B1, RNF135, SAMD8, ZNF420, HTATSF1, GUSBP9, STBD1, WLS, EBF2, PAFAH1B3, KLHL12, RPS26, CCDC28A, BFSP1, FOSB, RPL35A, MTCO1P12, AC023283.1, MTA3, OR2A9P, ABHD14A-ACY1,
ZC3H12D, AC241585.1, RP11-577H5.5, KLF4, INSIG2, ABCC6P1, TAX1BP3, ANKRD9, KIAA0232, AC109486.1, NSF, IRF6, KCTD18, TLCD5, RP11-1035H13.3, DUSP6, AL513523.2, H2AC6, STON1, KDSR, TUBA1A, PRR16, H4C14, SDAD1P1, FTO,
NBR1, EID2B, HBP1, RP11-474G23.1, RP11-903H12.5, KDM3A, DIPK1A, FRG1CP, AGO4, JSRP1, RPL22, TTC9, AASS, PMF1-BGLAP, JUN, AL049829.1, CAMK2N1, AGPAT2, DEPP1, SOWAHC, PPP1R15B, SUGT1P3, AQP3, ASAP2, BNIP3L,
UQCRC2, MYL12A, SIGIRR, HOXA3, TCAIM, P4HA2, HSPE1-MOB4, STX12, FAM219A, RIOK3, KBTBD11-OT1, NR1D2, FBXO41, IPMK, MAOA, SCAPER, RP1-4G17.5, RPL37A, MED27, RRAS2, RP11-756A22.7, KLHL23, RP11-467H10.1, CRYBG3, SLX1B,
FAM8A1, EGLN1, ATF3, PLOD2, ZFP36L1, CCNG2, ADORA2B, DOK6, PDLIM1, CASP14, CREBRF, NFKBIZ, ABI1, LMAN1, ACO1, UTP25, AC004967.7, TSC22D3, ZFP36, ARLN, SCNN1G, ACTR8, ZNF20, RPS3AP26, CHM,
ZRSR2P1, WASL, SAP30, MAGEA2B, DUSP1, ZNF697, NXF2B, BCAR3, STX8, DDC, IER2, IGBP1, KBTBD3, FSD2, RPL7P9, DAZAP2, FBXO34, DPYSL2, RP11-651P23.4, PSMD5, TENM4, RPL9, SPECC1L-ADORA2A, RPL38, IK,
HCST, GADD45B, SP110, FOS, INTS13, DDIT4, CTRL, CHURC1, FAM47E-STBD1, LIX1L, TMEM167B, BHLHE40, H2BC21, RBM18, PNRC1, SMYD3, MTRNR2L6, PFKFB3, UGT1A6, ALDOC, AS3MT, PPP1R3B, RPL36A, NBAS, TIPARP,
EXOC2, NUCB1, CH17-264B6.3, VCF2, VAT1, CNPY3, TCIM, LPAR3, FAM43A, CNFN, RP11-235E17.2, SLC30A6, SAMTOR, MXI1, EGR1, CITED2, VPS35L, GHR, BCKDHA, TLCD4, TECRP1, SMN1, ZFP62, RSRC2, MTRNR2L4,
GNG7, GMCL1, FAM13A, PARP1P1, PIAS1, TTC3, TRAPPC10, NDRG1, TNFAIP8, P4HA1, CTD-2192J16.22, GOLPH3L, ZNF395, GID4, PALB2, PGK1, ALG9, TINF2, NDUFA3, RRM2B, ANKRD20A3P, JUNB, ZNF430, MORC3, PHF3

Study: GSE161070
